Gene list: LJP005 SKBR3 24H-withaferin-a-0.12
Species: Homo sapiens
Database: Enrichr library LINCS L1000 Chem Pert
Set type: genes differentially expressed after treatment with a drug or compound
Resource: https://clue.io/

Up-regulated or higher (33):
- APLP2 (amyloid beta precursor like protein 2)
- ATXN1 (ataxin 1)
- BASP1 (brain abundant membrane attached signal protein 1)
- BEX1 (brain expressed X-linked 1)
- BLNK (B cell linker)
- C14orf132 (chromosome 14 open reading frame 132)
- CAPN6 (calpain 6)
- CHGB (chromogranin B)
- EIF5B (eukaryotic translation initiation factor 5B)
- ENO2 (enolase 2)
- FGG (fibrinogen gamma chain)
- GABRA1 (gamma-aminobutyric acid type A receptor subunit alpha1)
- GSTM3 (glutathione S-transferase mu 3)
- HBB (hemoglobin subunit beta)
- JADE2 (jade family PHD finger 2)
- NEFH (neurofilament heavy chain)
- NEFL (neurofilament light chain)
- NEFM (neurofilament medium chain)
- OLFM1 (olfactomedin 1)
- PPP3CA (protein phosphatase 3 catalytic subunit alpha)
- RAB4A (RAB4A, member RAS oncogene family)
- SELENOP (selenoprotein P)
- SERPINI1 (serpin family I member 1)
- SLC16A3 (solute carrier family 16 member 3)
- SNAP25 (synaptosome associated protein 25)
- STMN2 (stathmin 2)
- SYT1 (synaptotagmin 1)
- TAC1 (tachykinin precursor 1)
- TAF1D (TATA-box binding protein associated factor, RNA polymerase I subunit D)
- VAMP1 (vesicle associated membrane protein 1)
- VCAN (versican)
- VIM (vimentin)
- VSNL1 (visinin like 1)

Down-regulated or lower (44):
PRELP, CYP4B1, SERPINF1, NPY1R, GPNMB, PLK1, PLN, CA2, TSPYL5, DPT, JAG1, ACTG2, JUP, MYCL, TNFRSF21, CASP10, IL18, ESRP1, CILP, ITM2C, DCN, TUBB2A, CD24, CRYAB, HLA-DQA1,
KLK11, HSD17B10, CLTB, AREG, CRABP1, CCL19, SLC25A14, CEACAM6, FAS, IGL, GPX3, KLK10, JCHAIN, LPL, ISL1, CYCS, NMU, JMJD6, FRZB
